Gene list: Bi-3406 Sos1 Effective Kras-Driven GSE128385 1
Species: Homo sapiens
Database: Enrichr library RNAseq Automatic GEO Signatures Human
Study: GSE128385
Set type: genes differentially expressed between conditions of a GEO RNA-seq study

Up-regulated or higher (250):
YARS2, MRPL40, POLR2F, COXFA4L3, PARK7, RNASEH2A, DCTN2, RAB7B, UCK1, PDAP1, PANX2, UQCC5, BCS1L, CUTA, VCP, UPF1, NDUFB11, TOMM22, COX6B1, TUT1, RP11-435I10.4, POLR2G, FTH1, IMPDH1, SIPA1,
SLX9, POLR3H, EOGT, ISG20, AK5, ABHD12, GPD1, INPP4B, NUDC, AL928654.7, MRPL41, CST3, BRI3, PLBD2, DHRS11, TPM2, MRPS15, NUDT8, C12orf57, NDUFB4, HDLBP, OAS3, ZGLP1, G6PD, MYH9,
TRIP6, EXOSC5, PXMP2, CRIP2, ABCA3, LANCL2, P2RX6, ANO10, OXLD1, CLMB, NUDT16L1, INPP1, CORO1B, STRA13, GAPDH, DVL1, FIS1, OTUD5, PDZK1IP1, MRPL53, SNAPC5, CNFN, MDH2, AGPAT2, RPS11,
RHOC, MRPS21, NRBP2, EOLA1, PTPA, HTRA2, LMNA, PDK2, LSS, PRKAR1B, MRPL20, TBC1D25, UBE3C, BOLA2B, UROD, ATP13A2, USP18, NDUFAF3, ANXA6, EEIG1, IFITM3, COPE, CCDC33, ATP5MF, SALL2,
NAA10, KIF3C, LRRC20, ROMO1, ZNF488, CTC-260F20.3, FDPS, BRK1, CCDC92, CYC1, RPS19BP1, AIFM2, INF2, OAS2, SNX17, ZYX, ADORA2A, HIP1R, POLR2L, GFUS, SRM, SAMM50, CALM3, APRT, PI4KB,
SOD1, NDUFA6, YKT6, IPO13, POLDIP2, NDUFS8, WDR1, GASK1B, NPEPL1, CHCHD1, CGREF1, KBTBD3, RGS19, OSBPL5, RAB17, TMEM179B, DBIL5P, UBTD1, TSPAN18, FECH, CSPG4, PLD2, GFER, PEX16, ATXN10,
ACCS, ANKRD2, SLC33A2, SNAP47, SHARPIN, LAMTOR4, BLVRB, S1PR3, SMARCD3, S100A11, ALDH1A1, PAFAH1B3, RAB13, PSEN2, FAHD2B, RBIS, RPS5, NAT9, OASL, MVD, SLC44A2, RP11-465B22.3, MAP1S, NMRAL1, TCTN3,
BCRP2, SIVA1, PIGZ, MISFA, CASKIN2, UBA1, THAP7, ABTB2, TSPAN15, ZDHHC3, VPS28, SPR, FKBP9, GPC1, SMDT1, ISG15, AC009060.2, MSRB1, DEXI, TRADD, TP53I11, RPP21, ACTR1A, RNPEPL1, SUPT4H1,
ETHE1, ALKBH3, PRAF2, LGALS1, ZFPL1, ALKBH7, SECTM1, CP, SNX8, KRT86, PLEC, FDXR, IFFO2, F8A1, SSNA1, KRT18, EDF1, SORBS3, BCHE, DRG2, ACD, TAX1BP3, HCCS, CHMP1A, SEC11A,
MPZL1, BSG, COX7A2, TRIM47, ECI1, NDUFB10, APBB1, GRN, TBC1D2, COX5B, CAPNS1, LSM10, PET100, TMCC3, THAP3, SLC25A4, SLC25A18, MRPL52, TK1, MAP4, PMVK, POLR1D, ANAPC11, KCNAB1, VPS26B

Down-regulated or lower (250):
AC005154.7, AC073065.3, AC110926.4, ACTG1P9, ACVR2B, ADGRF1, ADGRF5, AFG2A, AK9, ANK3, ANKRD31, ANKRD36B, ARAP2, ATP2B1, AZU1, BHLHE40, BMAL2, BTBD19, BTBD9, BTG1, C1orf167, CARD10, CBFA2T2, CBX5, CC2D2A,
CCBE1, CCDC200, CCDC62, CCL16, CCL22, CD93, CDON, CEP135, CEP152, CEP76, CLK1, CLK4, COL9A1, CPT2, CSRNP3, CTB-134H23.3, CTD-2206N4.4, CTD-2245F17.3, CWC25, CYP27C1, CYP3A43, DAXX, DCLK1, EBF1, EIF2S2P3,
ETV1, EYA3, FAM13A, FAM186A, FAM219B, FAM221B, FAM76A, FANK1, FAS, FBXO27, FBXO5, FBXW10, FCRL2, FKTN, FLACC1, FLCN, FN1, FOCAD, FOS, FUT4, GALM, GANC, GARRE1, GCNT1, GNAL,
GOLGA8B, GRM6, GTF2H2, HELZ, HERPUD2, HES1, HILPDA, HIVEP2, HLA-DQB1, HLA-F, HLA-V, HMGB1P24, HMGB1P31, HMGXB3, HOXA9, HRG, HSP90AB4P, HSP90AB7P, HSPA1B, HUNK, ID2, IFT172, IL1RAP, INSYN1, IRF2BPL,
IRS2, JAG1, JRKL, KCNN3, KIAA0040, KIAA2012, KLF2, KLF2P4, KNG1, KRT26, L2HGDH, LARS1, LDHBP1, LDLR, LETM2, LMLN, LPAR6, LUC7L3, LY6G5C, LYZ, MAP4K1, MARVELD3, MEFV, MLIP, MLLT6,
MNT, MPV17L, MTCL2, MTF2, MTMR14, MTPAP, MTRNR2L13, MYO15A, NAF1, NEIL3, NIM1K, NLGN4Y, NLRP8, NOCT, NOM1, NOTCH4, OR7D2, P4HA1, PANK1, PAQR5, PARP11, PCDH11Y, PCDH7, PCDHA9, PCDHB1,
PCDHGA10, PCDHGA5, PCYOX1, PDE10A, PECAM1, PFN1P2, PLA2G10, PLIN3, PM20D2, PMS1, POLN, POU2AF1, PPIAL4G, PPP1R12B, PPP1R15A, PREX2, PROM2, PRPF18, PTPRG, PWWP2A, RAD9B, RAPGEF2, RAPGEF4, RBM22, RBM47,
RBMS1, RBPJ, RBSN, REEP2, RNF122, RNF144B, RP1-34L19.1, RP11-217O12.1, RP11-286N22.8, RP11-318G8.2, RP11-341N2.5, RP11-346I3.2, RP11-34P1.1, RP11-419C5.2, RP11-631M6.2, RP11-632K20.7, RP11-722G7.1, RP11-814E24.1, RP11-820K3.3, RP3-403A15.5, RP3-486I3.4, RPL17P50, RSBN1, RSRP1, SAMD8,
SCART1, SEPTIN7P2, SGF29, SIGLEC10, SLC2A3, SLC36A2, SLU7, SMIM31, SNAPC1, SOCS2, SPHK1, SREK1, SSTR2, STAG2, STK4, SYNPO2L, SYTL2, TARM1, TBC1D15, TCF7L2, TEX11, TLCD3B, TLE3, TMEM106A, TMEM119,
TMEM176A, TMPRSS3, TPTEP1, TRIM68, TRIQK, TRMT11, TSEN54, TTC16, TVP23C, UNC13A, USP53, VEGFA, WBP2NL, WDR73, WSB1, XAGE5, ZBTB39, ZNF19, ZNF395, ZNF561, ZNF620, ZNF624, ZNF660, ZNF721, ZYG11A
